Organism: Homo sapiens
Source: Enrichr library RNAseq Automatic GEO Signatures Human
Set type: genes differentially expressed between conditions of a GEO RNA-seq study

Up-regulated or higher (250):
ACAA1, SH3TC1, ALOX5AP, SSPOP, ADGRE1, MX2, GM2A, HLA-DMA, CD84, SERPINF1, DAB2, HLA-DMB, KLHL24, DEPTOR, CD68, NCF2, CBLB, HTR7, C1RL, TRPM4, DNAJC4, ADAMTSL4, SLFN5, MARCKS, C1QTNF6,
GBP4, SEZ6L, PBXIP1, SPOCK3, MANBA, DAPP1, BMPR2, TIMP2, GPAT3, TMT1A, ZMAT1, SEMA6B, HIPK2, ST8SIA6, HEXA, NTNG2, GASK1B, TNFSF13B, SAMSN1, GSTM4, CSF3R, FGD2, ITGB7, PAQR8, LPXN,
ABTB1, BMF, FGD3, TIMP1, AHNAK2, RP11-848G14.5, MTURN, PHYKPL, HLA-B, TMEM229B, TYROBP, TMEM86A, MPEG1, TP53INP1, ENPP2, SPINT1, TMEM233, TNFRSF14, HLA-DRA, ITM2C, ENHO, NCKAP1L, CD86, NRP1, AF011889.5,
PLXNC1, XAF1, GSTM2, PLD3, ENC1, MYOM1, IDS, CTSS, HLA-A, FES, LILRA2, PPM1M, IRF9, ADA2, PELI2, MAN2B1, PPP1R16B, CCS, CACNA2D4, SENP7, LILRB1, RNF130, REPS2, IGFLR1, SELENOP,
LSP1, FURIN, RALGAPA2, SYCP2L, RPS27, NOP53, MMP2, PLD4, GNG7, CD74, APP, HLA-DRB1, ZBED3, SIGLEC10, ADAMTS10, FRMD4A, PREX1, CD36, H2AC6, NCAM2, P2RX5, WBP1, LYZ, SPINT2, HBP1,
TCF4, N4BP2L1, ADAM28, NHSL2, MYO1G, CD300LF, SLITRK5, TGM5, DST, ZNF366, FRY, TXNIP, NAIP, BAIAP2, ARRB2, GAS7, NLRP1, KCNQ3, MVP, IL18, ARSD, SMIM14, PRDM1, CSF1R, LGALS3BP,
IL10RA, GOLGB1, RASGRP4, JAML, ICAM3, GGT5, CD244, STAT2, PSAP, FCGR2A, ITGAM, CES3, CST3, HLA-E, MAP4K1, CYP1B1, IGF1, IL16, GRID1, FGL2, MAN2A2, PTAFR, ZNF251, CALCOCO1, GRN,
CD37, RCBTB2, SIDT1, SPOCK1, HAVCR2, CPNE3, COL24A1, HPS1, HERC2P2, GCNT1, DTX4, TMOD2, SLC37A2, TRIM22, CARMIL1, ABCA7, SEZ6L2, C19orf38, HLA-DPA1, KCNK10, RNF213, VWA5A, MR1, OTULINL, SLC43A2,
KLF13, ATP10D, HLA-DRB3, ADGRE4P, ZNF558, CELSR2, CNTN4, HLA-DQB1, NRBP2, CD44, TENT5A, FCGR2B, YPEL3, RESF1, RPL12, GFRA2, IFI16, ACSF2, TRANK1, COL5A1, RNF144A, TRAF3IP3, HLA-C, SORL1, ALOX5,
NCALD, CCNG2, HLA-DPB1, RGL1, SESN3, MAPK8IP3, AMY2B, ZBED1, PLBD2, FYB1, TLR1, F11R, ROBO1, LY86, CES1, CIITA, SAMD9L, FUCA1, RAP1GAP2, TPP1, CAMK1D, RGS18, HSPG2, GPR85, PRKCE

Down-regulated or lower (250):
AARS1, ACACA, ACOT7, ACSL3, ACTB, ACTL6A, ACTN1, AFF1, AHCTF1, ALDH1A3, AMD1, ANLN, ANP32E, ARHGAP11A, ARPC1A, ASF1B, ASS1, ATAD2, ATP1A1, ATP2A2, B4GALT2, BAG2, BIRC5, BRIX1, BUB1,
BUB1B, C1QBP, CACYBP, CBFB, CBX3, CBX5, CCNA2, CCNB1, CCNB2, CCND3, CCT2, CCT5, CCT7, CDC20, CDC25A, CDC45, CDC6, CDC7, CDCA8, CDK2, CDK6, CENPU, CHAF1A, CHEK1, CHSY1,
CKS1B, CLSPN, CSE1L, DBF4, DDX21, DENND10, DEPDC1, DHCR24, DLGAP5, DYNC2I2, EBNA1BP2, EI24, EIF4E, EIF5A, ELAVL1, ENO1, F3, FABP5, FADS1, FADS2, FDPS, FEN1, FH, FKBP4, FOXM1,
GGH, GINS1, GINS4, GMNN, GMPS, H2AZ1, HAUS6, HMGB3, HMGN2, HMMR, HNRNPA2B1, HNRNPAB, HNRNPF, HNRNPM, HNRNPR, HSP90AA1, HSPA14, HSPA8, HSPA9, HSPD1, HSPE1, IGF2BP1, JPT1, JPT2, KCNN2,
KIF11, KIF14, KIF23, KIF2C, KNL1, KNTC1, KPNA2, LDHA, LIG1, LMNB1, LMNB2, LONP1, LONRF1, LRR1, LRRC59, LYAR, MAD2L1, MAK16, MCM10, MCM2, MCM3, MCM4, MCM5, MCM6, MCM7,
MCM8, MKI67, MLLT1, MRE11, MRTO4, MSH6, MTHFD1, MYBL2, NAA50, NASP, NCAPD3, NCAPG, NCAPG2, NDC1, NET1, NLN, NME1, NSD2, NUCLEOLIN, NUDC, NUP188, NUP205, ORC1, PA2G4, PAICS,
PBK, PBX3, PCNA, PFAS, PGAM5, PHB1, PLK1, POLA2, POLE, POLE2, PPIF, PPP1R27, PRC1, PSMA3, PSMB2, PSMD1, PSMD12, PSME3, PSMG1, PTBP1, PTGES3, PTPN3, PUS7, RAB27A, RAD21,
RAN, RANBP1, RANGAP1, RBM14, RCC1, RNASEH2A, RRM1, RRM2, SAE1, SAPCD2, SCD, SEH1L, SF3B3, SFXN1, SHCBP1, SINHCAF, SKA3, SLC16A1, SLC1A5, SLC20A1, SLC38A5, SLC3A2, SLC43A3, SLC7A1, SLC7A5,
SMC1A, SMC2, SNRPG, SPAG5, SPDL1, SRSF1, SSRP1, STIL, STIP1, STMN1, TCOF1, TCP1, TFDP1, TFRC, THOP1, TIMELESS, TIMM23, TMPO, TOP2A, TOPBP1, TPX2, TRA2B, TRAP1, TRGC1, TRIP13,
TUBA1B, TUBA1C, TUBB, TUBB4B, TYMS, U2AF2, UBE2N, UBE2T, UCHL5, UCK2, UGCG, UHRF1, UNC5C, UNG, USP1, USP7, VDAC1, VRK1, YARS1, YBX1, YWHAE, YWHAG, YWHAH, ZFR, ZWINT

Gene list: Enl Yeats Domain Acute GSE82117 1
Study: GSE82117
